LJP005 MCF10A 24H-neratinib-10
Homo sapiens, Enrichr library LINCS L1000 Chem Pert

Set type: genes differentially expressed after treatment with a drug or compound
Resource: https://clue.io/

Up-regulated or higher (136):
HCAR3 CEACAM5 MAN1C1 TRIM29 PLPP3 BCL6 HMOX1 RIPOR2 SYNE3 PYCR1 SPINT1 GSN GAA BTG1 GPX2 NEBL FCGBP C1orf54 CBS GPNMB MME BLVRB LAMP3 PIK3R1 VWA5A
HPGD CA12 CYP2B7P ADA2 BHLHE41 AKR1C1 CAPN1 AKR1C2 PTGDS SLC6A8 VWF DVL3 HBB ZNF91 SPTSSA TSKU ABHD4 PTN NR3C1 VIPR1 HILPDA STK38L PHGDH IFI27 STC2
GPM6B ALDH3A1 FOSB IRF9 KLHL24 MGP EPHX1 CTSD F13A1 COXFA4L2 CSTA LBH P4HTM SERPINA3 SLCO2A1 NRCAM ENTPD1 LTBP1 SPATA20 MXI1 GLUL TRIM16 SYNE2 NUPR1 SLC7A11
PDCD4 HSPB8 PLVAP GATA3 SLC67A1 CPA3 EFHD1 PLCB1 CLU CFD SERPINA1 NEAT1 CSF1R STC1 DNASE2 SYBU MUC1 SCGB1A1 BCAS3 CST3 SCPEP1 EXPH5 TLE2 GUSBP3 CES1
RAB25 TNS1 ATF3 SULT1A2 TSC22D3 RARRES1 AKR1B10 MAP1B IGFBP5 STAB1 AIF1 FBLN1 KRT4 MAN1A1 RCN1 SULF1 SLC7A7 KRT8 NDRG2 TMT1A DACH1 NOTCH3 IFITM1 SULT1A1 MYO5C
KRT19 CEBPA CRYAB ELMO1 SELENOP YPEL5 MXRA5 SELENBP1 SLC2A3 SCNN1A FMO3

Down-regulated or lower (121):
- ABCE1 (ATP binding cassette subfamily E member 1)
- ACTB (actin beta)
- ALDH1A3 (aldehyde dehydrogenase 1 family member A3)
- ANP32E (acidic nuclear phosphoprotein 32 family member E)
- ANXA3 (annexin A3)
- ASF1B (anti-silencing function 1B histone chaperone)
- ATAD2 (ATPase family AAA domain containing 2)
- AURKA (aurora kinase A)
- BIRC5 (baculoviral IAP repeat containing 5)
- BUB1 (BUB1 mitotic checkpoint serine/threonine kinase)
- BZW1 (basic leucine zipper and W2 domains 1)
- CCNA2 (cyclin A2)
- CCND1 (cyclin D1)
- CCNF (cyclin F)
- CCT2 (chaperonin containing TCP1 subunit 2)
- CDC25A (cell division cycle 25A)
- CDC6 (cell division cycle 6)
- CDCA3 (cell division cycle associated 3)
- CDK1 (cyclin dependent kinase 1)
- CENPU (centromere protein U)
- CEP55 (centrosomal protein 55)
- CHEK2 (checkpoint kinase 2)
- CKS1B (CDC28 protein kinase regulatory subunit 1B)
- CSE1L (chromosome segregation 1 like)
- CXCL1 (C-X-C motif chemokine ligand 1)
- CXCL8 (C-X-C motif chemokine ligand 8)
- DBF4 (DBF4-CDC7 kinase regulatory subunit)
- DDAH1 (dimethylarginine dimethylaminohydrolase 1)
- DLGAP5 (DLG associated protein 5)
- DNAJC9 (DnaJ heat shock protein family (Hsp40) member C9)
- DONSON (DNA replication fork stabilization factor DONSON)
- DTL (denticleless E3 ubiquitin protein ligase adapter)
- DUSP4 (dual specificity phosphatase 4)
- DUSP6 (dual specificity phosphatase 6)
- ECI2 (enoyl-CoA delta isomerase 2)
- ECT2 (epithelial cell transforming 2)
- ELOVL2 (ELOVL fatty acid elongase 2)
- ELP1 (elongator acetyltransferase complex subunit 1)
- ENC1 (ectodermal-neural cortex 1)
- ENO1 (enolase 1)
- EREG (epiregulin)
- EZH2 (enhancer of zeste 2 polycomb repressive complex 2 subunit)
- F3 (coagulation factor III, tissue factor)
- FABP5 (fatty acid binding protein 5)
- FANCG (FA complementation group G)
- FAT1 (FAT atypical cadherin 1)
- FEN1 (flap structure-specific endonuclease 1)
- FOSL1 (FOS like 1, AP-1 transcription factor subunit)
- GINS1 (GINS complex subunit 1)
- GINS2 (GINS complex subunit 2)
- GPRC5A (G protein-coupled receptor class C group 5 member A)
- GTSE1 (G2 and S-phase expressed 1)
- H4C3 (H4 clustered histone 3)
- HJURP (Holliday junction recognition protein)
- HMGA2 (high mobility group AT-hook 2)
- HSP90AA1 (heat shock protein 90 alpha family class A member 1)
- HSPD1 (heat shock protein family D (Hsp60) member 1)
- IER3 (immediate early response 3)
- INHBA (inhibin subunit beta A)
- KIF20A (kinesin family member 20A)
- KPNA2 (karyopherin subunit alpha 2)
- LBR (lamin B receptor)
- LIG1 (DNA ligase 1)
- MAD2L1 (mitotic arrest deficient 2 like 1)
- MALL (mal, T cell differentiation protein like)
- MCM10 (minichromosome maintenance 10 replication initiation factor)
- MCM2 (minichromosome maintenance complex component 2)
- MCM3 (minichromosome maintenance complex component 3)
- MCM4 (minichromosome maintenance complex component 4)
- MCM6 (minichromosome maintenance complex component 6)
- MCM7 (minichromosome maintenance complex component 7)
- ME2 (malic enzyme 2)
- MELK (maternal embryonic leucine zipper kinase)
- MLLT11 (MLLT11 transcription factor 7 cofactor)
- NAV3 (neuron navigator 3)
- NCAPG (non-SMC condensin I complex subunit G)
- NT5E (5'-nucleotidase ecto)
- NUP85 (nucleoporin 85)
- PAICS (phosphoribosylaminoimidazole carboxylase and phosphoribosylaminoimidazolesuccinocarboxamide synthase)
- PARP2 (poly(ADP-ribose) polymerase 2)
- PBK (PDZ binding kinase)
- PCNA (proliferating cell nuclear antigen)
- PHLDA1 (pleckstrin homology like domain family A member 1)
- PHLDA2 (pleckstrin homology like domain family A member 2)
- PLAT (plasminogen activator, tissue type)
- PLK1 (polo like kinase 1)
- PNP (purine nucleoside phosphorylase)
- POLE2 (DNA polymerase epsilon 2, accessory subunit)
- PRC1 (protein regulator of cytokinesis 1)
- PSPH (phosphoserine phosphatase)
- RAD51AP1 (RAD51 associated protein 1)
- RFC2 (replication factor C subunit 2)
- RFC3 (replication factor C subunit 3)
- RRM1 (ribonucleotide reductase catalytic subunit M1)
- RRM2 (ribonucleotide reductase regulatory subunit M2)
- SERPINE2 (serpin family E member 2)
- SHCBP1 (SHC binding and spindle associated 1)
- SLC43A3 (solute carrier family 43 member 3)
- SMC4 (structural maintenance of chromosomes 4)
- SNRPB (small nuclear ribonucleoprotein polypeptides B and B1)
- SRM (spermidine synthase)
- SRP72 (signal recognition particle 72)
- STMN1 (stathmin 1)
- TACC3 (transforming acidic coiled-coil containing protein 3)
- THBS1 (thrombospondin 1)
- TMEM158 (transmembrane protein 158)
- TMEM97 (transmembrane protein 97)
- TMPO (thymopoietin)
- TOP2A (DNA topoisomerase II alpha)
- TPX2 (TPX2 microtubule nucleation factor)
- TRIP13 (thyroid hormone receptor interactor 13)
- TUBA4A (tubulin alpha 4a)
- TUBB (tubulin beta class I)
- TUBB3 (tubulin beta 3 class III)
- TUBB4B (tubulin beta 4B class IVb)
- TUBB6 (tubulin beta 6 class V)
- TYMS (thymidylate synthetase)
- UAP1 (UDP-N-acetylglucosamine pyrophosphorylase 1)
- UBE2C (ubiquitin conjugating enzyme E2 C)
- VRK1 (VRK serine/threonine kinase 1)
- ZWINT (ZW10 interacting kinetochore protein)
